Set: Plin5 OE mouse GSE44192 sample 509
Species: Mus musculus
Database: Enrichr library Gene Perturbations from GEO
Study: GSE44192
Set type: genes differentially expressed after knockdown, knockout, mutation or overexpression of the named gene
Resource: http://www.ncbi.nlm.nih.gov/geo/

Up-regulated or higher (336):
3110040M04Rik, 4930447C04Rik, 6430548M08Rik, Aars1, Abra, Acox2, Acta1, Adamtsl2, Adamtsl5, Adap1, Adm2, Agap1, Ahnak2, Ahsg, Akip1, Aldh18a1, Aldh1l2, Alpl, Anapc15, Ankrd1, Ankrd45, Anxa4, Anxa7, Aqp8, Arhgdig,
Arhgef2, Arpc3, Asns, Atf3, Atf4, Atf5, Atf6, Atp6v1h, Atp8a2, B4galt5, B930036N10Rik, Baiap2l1, Bambi, BC022687, BC022713, Bend6, Bex1, Bop1, C4a, Cars1, Ccn2, Ccnd2, Cd24a, Cdh4, Cdkn1a,
Cdv3, Cebpg, Cers6, Chac1, Chrna1, Ciart, Cilp, Clec4n, Cnksr1, Col8a1, Commd6, Cox19, Cp, Cpxm2, Cth, Ctsk, Ctsl, Cyb5r1, Cyb5r2, Cyp27a1, Cyp2b10, Cyp2r1, D7Ertd443e, Dapp1, Dct,
Dctd, Ddit3, Ddx21, Deptor, Dhx37, Dmxl2, Dnaja1, Dpysl3, Dtwd1, Dusp4, Edn3, Eef1a1, Efhd2, Eif2s2, Enah, Ephx1, Eprs1, Ern1, Esd, Etv5, Extl1, Faim, Fam234b, Fcrl2, Fetub,
Flnc, Fnip2, Frzb, Fstl4, Ftl1, Gadd45a, Galc, Gars1, Gas2l3, Gask1b, Gbe1, Gdf15, Ghitm, Glrx3, Glul, Gm13238, Gm20806, Gm6548, Gm8096, Gnao1, Gnb3, Gnl3, Golm2, Gpt2, Grb10,
Grip1, Grk5, Grwd1, Gss, Gsta1, Gsta5, Gsto1, Hacd4, Haus8, Hax1, Hecw2, Hmox1, Hsp90aa1, Hspa4l, Hsph1, Htatip2, Htr2a, Iah1, Dap, Iars1, Ifit2, Ifit3, Ifit3b, Ifrd2, Igf1r,
Inhba, Inpp5j, Ipo4, Itgbl1, Jpt1, Kctd16, Krt18, Lamc2, Lgals3, Lhfpl2, Lnx1, Lonp1, Lrmda, Lrrcc1, Man2b2, Maoa, Map1a, Map1b, Gck, Mars1, Me2, Med10, Meox1, Mettl27, Mfap4,
Mir703, Mknk1, Mknk2, Mllt11, Mt2, Mthfd2, Mvp, Mybl1, Myh7, Myl4, Myl7, Nars1, Nhp2, Niban1, Nipsnap3b, Nkrf, Nlrc3, Nmrk2, Myc, Nppa, Nppb, Nqo1, Nr4a3, Nudt16, Nupr1,
Olfml2b, Or56b2j, Osgin1, Ostn, Otub2, Otulin, P2rx5, P3h2, Pcbd1, Pde3b, Pde8a, Pgap2, Phf10, Phgdh, Phlda3, Pir, Pla2g7, Plcg2, Plekho1, Plin5, Plpp2, Pmm1, Polr3g, Pon2, Ppfibp1,
Ppm1e, Ppp1r15a, Prmt3, Prune2, Psat1, Ptgds, Lars1, Pus7l, Pvt1, Pwwp3b, Pycr1, Qsox1, Rangap1, Rasgef1a, Rasgef1b, Renbp, Resf1, Rgs7bp, Rhbdd1, Rhd, Rnase1, Rny1, Rpl13a, Rpl3, Rps28,
Rps4l, Rrp12, Rrs1, Rsph3b, Sars1, Sem1, Sesn2, Shisa3, Shmt1, Sik1, Slc19a2, Slc1a4, Slc22a4, Slc24a2, Slc25a33, Slc2a1, Slc38a1, Slc3a2, Slc6a9, Slc7a11, Slc7a3, Slc7a5, Snap91, Snd1, Snora16a,
Snora33, Snora44, Snora61, Snora69, Snora73a, Snora73b, Snord104, Snord116, Snord118, Snord15a, Snord33, Snord3a, Snord47, Snord49a, Snord49b, Snord73b, Snx10, Soat2, Spart, Sqstm1, Srm, Srr, Srxn1, Star, Stbd1,
Steap2, Supt3, Sv2b, Svep1, Tars1, Tbx15, Tenm4, Tfcp2l1, Tgfb2, Timm10, Tlr4, Tlr8, Tmem144, Tnfrsf12a, Tnfrsf23, Tnfsf18, Tnip1, Tomm5, Trib3, Trim47, Trmt61a, Tspan17, Ttll7, Tubb2a, Tubgcp4,
Txnrd1, Uchl1, Uck2, Upp1, Vaultrc5, Vgll2, Xpot, Yars1, Zdhhc2, Zfp385b, Zfp568

Down-regulated or lower (264):
5830417I10Rik, A530016L24Rik, Abcd2, Abhd1, Abhd18, Acaa2, Acadsb, Acat1, Acot1, Acsl6, Acsm5, Adam11, Adam22, Adcy8, Adgrd1, Adgrl1, Adhfe1, Adipoq, Adra1a, Adra1b, Adra1d, AI464131, AI593442, Aldh9a1, Aldob,
Alox5, Angpt1, Angptl4, Ankrd63, Ano5, Apex2, Aqp4, Asb5, Atp10d, B3galt2, BC002189, BC023105, Bckdhb, Ca3, Ca5b, Cabcoco1, Cacna1h, Cadm4, Camk2b, Casq1, Ccbe1, Ccdc141, Ccdc69, Ccl11, Ccnjl,
Cd209f, Cdkl5, Cdo1, Cenpf, Ces1d, Cfd, Chad, Chrm2, Clcn1, Cmbl, Colq, Cpa3, Cpeb3, Crhr2, Ctsh, Cyfip2, Cyp2e1, D630028G08Rik, Decr1, Dipk1b, Drd2, Dusp10, Ech1, Eci1, Efemp1,
Efnb3, Egln3, Enpep, Hlf, Epb41l3, Epha4, Epha7, Ephx2, F830001A07Rik, Fabp7, Fah, Fam131a, Fam81a, Fbp2, Fgf14, Fgf2, Fitm1, Fkbp10, Foxred1, Frem2, Fut2, Fv1, Gal3st3, Galnt17, Gcdh,
Ghr, Gm4841, Gm826, Gpr22, Gstk1, Gstm7, Gstt1, H19, H2bc21, Hamp, Hcn1, Hcn4, Hddc3, Hhatl, Hmgcs2, Hnmt, Hopx, Hrc, Igk-V1, Igkj1, Igkv1-117, Igkv10-96, Iigp1b, Impa2, Inmt,
Itgb1bp2, Itgb6, Ivd, Kcnd2, Kcnj2, Kcnj3, Klhl23, Klhl7, Krt222, Kyat3, Lgals6, Lgi1, Lgr6, Limch1, Lmntd1, Lpcat3, Lrg1, Lrrc4b, Lrrc52, Lsmem1, Ly6a, Lypd8l, Maob, Map2k6, Mccc2,
Med12l, Meig1, Mir181b-2, Mir490, Mmd, Mme, Mmut, Mpv17, Mrgprh, Myl1, Mylk4, Myot, Nav2, Ndn, Nrp1, Nt5c1a, Nudt7, Ogdhl, Osr1, P3h4, Pccb, Pcp4, Pcp4l1, Pde3a, Pde7b,
Pdgfc, Pdk4, Pdp2, Pdzrn3, Penk, Pfkfb1, Pgap1, Phka2, Phkg1, Pigh, Pirt, Pkd2l2, Pkia, Pknox2, Pla2g4e, Pla2g5, Plbd1, Plp1, Ppm1k, Prr33, Prrg1, Psme1, Pxmp4, Ramp1, Raver2,
Rbfox1, Retn, Retnla, Retsat, Rgs2, Rgs7, Rhbdl3, Ripor2, Rpl3l, Rps6ka5, Rtl3, Rtn4rl1, Sbk2, Scd1, Scd4, Scn4a, Scn4b, Sema4d, Sh3rf2, Slc22a3, Slc25a20, Slc25a34, Slc25a42, Slc2a12, Slc35g2,
Slc36a2, Slc40a1, Slc41a1, Slc44a2, Slitrk6, Smco1, Smim3, Smim5, Smtnl2, Snai3, Snrpn, Sobp, Socs2, Sqor, Ston2, Tcaim, Tet1, Timp4, Tlcd4, Tmc7, Tmem135, Tmem150c, Tmem35a, Tmem47, Tmem94,
Tmod4, Tox, Tppp, Ttn, Ucp3, Vwa3a, Wfdc1, Wnk2, Zfp521, Zfp612, Zfp937, Zfp959, Zfp971, Zfp975
